Organism: Homo sapiens
Source: Enrichr library L1000 Kinase and GPCR Perturbations
Set type: genes differentially expressed after knockdown, knockout, mutation or overexpression of the named gene
Resource: https://clue.io/

Up-regulated or higher (300):
CSGALNACT2, KHDRBS2, UBXN2B, BMPR2, PCNX1, CLDN14, UNC5C, ERAP2, DRD5, ZNF224, LOC100507009, CNGB3, NDUFV2, FAM13C, NTN1, TBX6, MYNN, ZNF214, H3C6, PDCD1LG2, NPIPB3, THRB, TRPM1, RPL6, PFKFB2,
TUT1, ZNF140, ARHGEF26, USP53, RNF122, ARHGEF38, ADGRF5, CRHR1, HDAC6, VPS52, FARP1, TYK2, LMBR1L, RPL37, MGAT4C, DOCK9, IL22, DHRS1, HOMER3, MAP4, IQCC, FBXO4, INTS3, SNAPC4, PRDM8,
GCNT2, RAB3GAP2, ADAMTS6, SLC26A10P, IL26, TLE6, LOC100130741, FOXN3-AS2, ZNF355P, IL5RA, CYP2A13, ATP9A, LOC400084, GSTA3, AFF1, CLUL1, TULP4, DGCR11, DYRK1A, APBB3, SLC26A1, ZNF177, KRT83, EDA, FGF7,
TECTA, LPCAT4, ZNF688, ABHD18, PLA2R1, ANO10, GPATCH4, PPIP5K1, ECSIT, HSPA6, HDAC11, NR5A1, TRPC3, DNAH2, PBRM1, NOX3, CENPC, GH1, GLRA2, KLF6, DHRS12, POLL, MEAK7, KCNG2, HPR,
PCDHA9, H2BC15, CASS4, HLX, CHRNA4, ZNF253, LOC100287590, FLJ20712, ABCC8, PCDHB6, RUSC2, PLXNB1, ZKSCAN4, HTATSF1, TPH1, GSTM5, RAB3A, SUPT7L, EIF3M, RRS1, RAB11FIP1, ZMYM4, ADRA2B, ZNF44, LTB4R2,
H6PD, RASGRF1, ADAP2, UEVLD, BANP, PML, IL21, PFKFB1, NCR1, WHR1, MTNR1A, SQOR, SP100, FGF4, CCL23, REPS1, BCL2L10, PLCB2, GHRHR, CLIC2, GJD2, PIP4K2B, PTPN21, MAP3K19, USH2A,
POFUT2, NECTIN1, AGAP2, SLC5A5, DNASE2B, GRAP, TRIP4, GUCY2F, NRDE2, DHX16, TAX1BP1, SPEF1, RPL23AP7, SUN1, ASMTL-AS1, TSPY1, APC2, MYBPH, RBPJ, CAMK2A, TUBGCP4, CPA4, CTAGE9, PRRC2B, C13ORF41,
PLIN2, RNMT, ROCK2, COQ8A, PCDHB12, CNOT4, GABRR2, THAP3, FBXW10B, CERS6, GRTP1, RAB3GAP1, KLHL9, PRAMEF12, PTGER4, AKAP8L, ANO2, CCDC30, TRHR, DRC11, CEACAM4, CACNA1I, ZKSCAN5, TAS2R9, PDE1C,
KLF5, TXNIP, MASP1, CXCL13, DCAKD, TFCP2L1, ZNF749, LRRC3, DENND2B, CCR4, OAS2, ADRA1A, SMR3A, CEP164, PANX1, WDFY3, TOB2, MKRN7P, NFKB2, ADCY9, LRRN2, MYL10, ZSCAN9, TRAPPC6A, ZNF675,
GNRH1, FRMD4B, AGO4, PVT1, CMKLR2, C5AR2, PRKCG, PTPRG, AGPAT4, DNAAF1, FGF1, ARFRP1, SLC49A3, GPR162, TAS2R1, ME3, SUGP2, LOC729164, SERPINA3, KIF24, VPS13D, TTC12, PDLIM4, RBM17, ZNF205,
EEA1, EHD4, DUSP11, OLIG2, NOD1, ZFHX2, LOC100093698, PIK3R5, LPL, TENT5A, KCNV1, CAPN2, ZNF302, TAF4B, KCNA6, KIAA0319, SUGP1, SLC17A4, UTP14A, CRK, IKZF4, TRPC5, NCR3, SLC10A1, FAAP24,
AP1G2, DOP1A, GON4L, KCNQ3, OPRK1, ERICH1, CST2, PEX12, NFATC4, GPR50, NEU3, AKIP1, ATXN3, CAMTA1, NME8, NPPA, PROP1, SNCA, IL5, IBTK, DUSP26, TAF1B, LPAL2, TRPC2, ZFP30

Down-regulated or lower (300):
ABCB8, ABHD17B, ABHD6, ABI2, ACTR5, ADCK2, ADM, ADSL, ALDH1A1, AMH, AMIGO2, ANKEF1, ANXA4, AP1S1, APEX1, APOM, ARHGDIB, ASPH, ATF1, ATXN2L, ATXN7L3B, B4GALT4, BICD2, BIRC5, BLOC1S1,
BMP6, BRCA1, C16orf95, C1QBP, CA5BP1, CAD, CAND1, CAPN10, CAPN5, CARTPT, CASP8, CBL, CCDC57, CCDC9, CCNC, CCNF, CD96, CDC14A, CDC20, CDC42, CDH7, CDKN3, CENPM, CFAP45, CFTR,
CHD1L, CHD4, CHEK2, CHTOP, CIAO1, CIDEB, CLDN11, CLUH, CMPK1, CNIH3, COPS3, COPS7B, CR2, CRABP1, CRABP2, CSTF2, DAD1, DBNDD1, DDOST, DEGS1, DEPDC1, DGKQ, DNAJC9, DPF3, DTL,
DUSP7, EDC4, EEF1A1, EEF1A2, EEF1D, ELP1, EPHB4, ERCC3, ERCC6L, ESRRB, F2RL3, FAM174C, FAM186A, FGF6, FNDC8, FOXM1, FOXN2, FRMD8, FUZ, FYCO1, GAPDHS, GLUD2, GNB2, GNG3, GOLGA7,
GPR25, GTSE1, H2AC11, H2AC8, H2AX, H2AZ1, HADHB, HCRT, HERC6, HHIPL2, HIPK3, HMGB3P1, HMX1, HOXA7, HSPA5, IGHG1, INSRR, ITGB5, ITIH3, KAT6A, KCNC1, KCNC2, KDM5B, KDSR, KIF23,
KLKB1, KMT2D, KMT5A, KPNA2, KRABD4, KRR1, KRT23, KRT81, LFNG, LHX5, LMF2, LOC100131825, LOC80054, LPA, LSM12, LYZL6, MBNL1, MELTF, MEX3D, MGAT5, MIF, MLEC, MPL, MPP1, MRM1,
MRPL4, MRPS16, MRTO4, MYBPC3, MYC, NAA60, NAALADL1, NCAPG2, NCAPH2, NCLN, NDST4, NDUFA7, NDUFA9, NLGN3, NME1, NOL9, NPM3, NPTX2, NRF1, NTSR2, NUP107, NUP214, NUP37, NUP62CL, OBSCN,
OLAH, OSBP2, OTUD3, P2RY6, PCLAF, PCNP, PCOLCE2, PFAS, PHB2, PHF7, PHLDB1, PIK3C3, PITPNA, PLA2G3, PLK1, PLK4, POLB, POLE, POLE2, POLR2C, POLR3K, POP1, POU6F1, PPM1G, PRDM1,
PRKRA, PRODH2, PSD4, PSG7, PSMB6, PSMG1, PTPA, PUS1, PVRIG, RANGAP1, RASA3, RASL12, RASSF7, RBCK1, RMI1, RMND5B, RNASE6, RNASET2, RNF19A, RPL23A, RPL27A, RPL41, RPS28, RRM2, RRP7A,
SAP130, SAR1A, SARS2, SAV1, SCAMP5, SDHB, SEC14L4, SEPTIN9, SFI1, SH3TC2, SHBG, SIRAL2, SKP2, SLC16A5, SLC2A4RG, SLC35A2, SLC37A4, SLC5A2, SLC7A1, SLC9A8, SLFN12, SLIT3, SMC2, SNRNP25, SNX1,
SPDL1, SRSF2, SRSF7, SZRD1, TAAR5, TASOR, TAT, TCP11, TEKT2, TGOLN2, THAP1, THAP4, TIMELESS, TIMM17B, TLL2, TMEM248, TMEM62, TMPO, TNFSF12, TOP3A, TOP3B, TP53AIP1, TRBV10-2, TRIP13, TRMT2A,
TRPV5, TSN, TSSK1B, TTLL4, TULP1, TYMS, UBE2G1, UCHL5, UMPS, UNC119B, UQCR10, URB2, USP24, VIPR2, WDR25, WDR62, WDR76, XPOT, YY2, ZBTB24, ZBTB7B, ZNF174, ZNF32, ZNF646, ZWINT

Gene list: P2RY6 knockdown 96h A549
